Organism: Homo sapiens
Source: Harmonizome dataset NIBR DRUG-seq U2OS MoA Box Gene Expression Profiles
Set type: drug perturbation
Association: gene-drug perturbation associations by differential expression of gene following drug perturbation
Measurement: gene expression by RNA-seq

Increased expression (1095):
UBC, RPS2, TMBIM6, RACK1, TMSB10, RPL19, NFKBIA, EIF1, AVPI1, RPS13, VIM, ID3, MT2A, RPL37, RPL4, RPL31, RSL24D1, MT1E, RPL29, PSMB3, CD63, COX6A1, RPL38, RPL7, SERTAD1,
ATF4, RPL12, RPS24, RPL26, SLC3A2, RPL9, EEF1D, PPIB, OCIAD2, CLIC1, SERF2, RPL7A, OSER1, POTEF, PHLDA2, RPL32, RPS21, RPL15, RPS8, EIF3K, ARC, S100A10, TPT1, EEF1B2, RPS3A,
RPS4X, RPL23, FTH1, EEF1A1, RPL35, RPL3, UPP1, ACTG1, PSMB4, FTL, PRDX5, GADD45A, RPS6, MDH2, NME1, NME1-NME2, PFDN5, DDIT4, RPL22, PLK3, AIMP2, PRR9, UBB, AHCY, PSMB1,
MYL12B, NDUFA6, RPS18, COX4I1, SELENOW, RNF114, RPL27A, RPL35A, DUSP12, EIF4A3, MYC, RNASE1, LDHB, FOSB, YWHAB, LDHA, NBEAL1, PPIF, ATP6V0B, RPL27, CD44, SLC25A5, TNFAIP3, RPL13A, SLC2A1,
RPLP2, BTN3A3, PSMA7, PUF60, ANXA2, TNFRSF12A, PFDN2, KRT18, HSPA1A, RPS20, CITED2, RPL5, ABL2, NME2, FAU, RPSA, DUSP2, RANBP1, BDKRB1, NQO1, NR4A2, RPL36, TUBB2A, CCT4, SH3BGRL3,
XAGE1A, SSR3, PTRH2, PFN1, TOMM5, HMGA1, JUN, GADD45B, FBL, PPP1R15A, ZNF207, HSPA8, CREB5, TXNRD2, AEN, HSP90AB1, CCT5, EIF3L, SAP18, SNRPD3, EIF3F, COX5A, HLA-B, PPP3CA, PEBP1,
PCNA, CD59, RPL11, S100A2, GSTO1, RPS27A, MAP1LC3B2, SNU13, NOP10, RPS23, RPL10A, PSMB7, ITM2C, SOD2, PABPC1, RPL23A, UBALD2, CUTA, RNF181, HMOX1, CCT3, B2M, ATP5MC2, HRNR, SRSF3,
TUBA1A, RPL6, KLHL11, NACA, UBA52, TUBA1C, NANS, TAGLN2, MFSD2B, CSRNP1, PIM3, PSMA2, RHOC, SLC2A3, RPL14, BHLHE40, MAD2L1BP, NDUFB4, CSNK2B, CXCL8, SSR2, EIF3M, MAFF, RAB11A, NUDT21,
HOXD1, DAND5, HNRNPF, NOP16, NPPC, ATP5MF, SLIRP, YBX3, RPL8, SLC38A1, CDPF1, EIF3D, FOS, PDCD5, RPS29, DCDC2C, TM4SF1, MAP1LC3B, TXNDC17, SNX5, SRP72, UBE2D3, HSPA6, NDUFA12, GLRX,
TUBA1B, ADM, GGT1, ATP5F1E, PTTG1, HLA-C, CCNI, ARF4, PHB2, MMP3, UXT, FARSA, PSME2, PLAUR, PA2G4, TRMT112, NDUFB9, PEA15, PPY, GRPEL2, POLR1D, ATP5F1B, LSM3, LOC102724023, MRPL21,
RPS16, COX6B1, CREBRF, TGM2, DYNLL2, SNAI1, MT1X, PSMB2, COTL1, RPL22L1, PSMD2, SNRPD2, SDHB, PPA1, TMED3, NOP53, RNASEH2A, ZNF622, SLC25A21, MYL12A, RND1, UFD1, MAP2K3, RPS19, CDC42EP1,
PSMA5, DLL4, ACTN1, ATP6V0E1, RPL36A-HNRNPH2, NFKBIE, GSTP1, GAPDH, ELOC, ATP5MC3, UQCRQ, ATP5F1C, POLR2G, SPINK1, ATF3, CENPN, PTX3, MFAP5, BUB3, PELO, TKT, IER2, CXCL3, NR1D1, LGALS3,
MOGAT1, PYCR1, BID, EMP3, CEBPB, SESN2, RAB5IF, SAR1A, MRPS15, BTG1, NDRG1, ZFP36, ELOB, FOSL1, RPL36AL, NDUFB6, SRI, BEST1, EXT1, EBNA1BP2, RPS9, MRPL13, TPM2, RPS10, NDUFB8,
RPL41, RBM4, TRIB1, ATP5PD, POMP, RGS2, PSMD7, UBL5, DSEL, CIAO2B, TUBB2B, CBX4, RGS16, GDF15, ID2, RAN, RPS25, PRDX4, PABPC4, GLIPR1, EZR, BRD2, DDOST, RHOA, DISP3,
PPP1R14B, DAGLB, HSBP1, RPS7, GNG12, IMP4, COPS3, CA2, FLII, GPX4, NR4A1, DDX5, CNBP, RGS3, TIMP1, BYSL, RPA3, SMAGP, ID1, AUP1, CISD1, N4BP3, ANKRD37, SNRPF, IL1A,
PPIH, NEDD9, ZFAND2A, TOMM20, TENT5C, MCFD2, RPL30, ARID5A, EIF3H, SOD1, PCID2, CCND2, PLP2, TYMS, RPS26, DNAJA1, CD164, GPN1, VSTM1, NRBP1, UBE2S, SLC25A3, BAG1, PCMT1, PAGE2B,
GMNN, DEDD2, HLA-A, COXFA4, PTPRK, NDUFAB1, SEC61G, EEF1G, EGFL7, MTHFD2, UBALD1, CCT2, UQCRH, CTSC, KCNH8, SLC25A39, AK2, ETV4, SIX2, NOB1, CACYBP, IRF1, SSR4, NHSL2, ZFAND5,
FAM241B, CEP76, TNFSF9, TXNL4B, GTF2B, DEFB103B, CYSTM1, KPNA2, ING1, LRATD1, RNASE7, COPRS, KISS1, PLEKHB2, EXOSC1, NDUFS5, RTRAF, ZNF296, CFAP20, ATP5PB, MTCH2, CTDNEP1, CCL3, RPL39, SZRD1,
PQBP1, ID4, HSP90AA1, PPIA, KIFC3, DUSP7, REV3L, NPM1, NDUFV2, CCDC86, MYLIP, EMC3, MSX1, ADRM1, DBI, MYO5B, CCL3L1, HSPD1, LEPROTL1, CEBPG, GTF2A2, KLHL21, RPL17-C18orf32, KRTAP21-2, VMA21,
TXNL1, EMC4, MRPS30, TMA7, RPP21, DHX9, HSPE1, ESM1, AURKAIP1, RBM39, HIGD2A, S100A9, ZNF547, STX11, NOL7, NDUFAF2, CSF2, DERL1, HSPA9, KLF2, CNIH4, ATIC, STX3, SERP1, DRAP1,
SERPINE1, AHSA1, ZCRB1, RPN2, UQCRFS1, FLCN, SLC1A5, SLC2A14, NFIL3, RRAD, CCL26, SYNE1, ITGB5, UBE2N, WDR47, FRMD6, TIPARP, BAG3, PSMA3, B4GALT3, EMG1, LPXN, COX7A2L, EIF2B2, IER5,
FDPS, JMJD6, GHITM, DNAJB1, DUSP14, PNO1, HBEGF, VAT1, FBXO17, MT1H, SRSF2, WDR1, MRPL15, XRCC5, PDZD11, VDAC2, PROCR, NDUFS3, VASP, DDX56, NSA2, SLC30A1, NEK1, PSMC2, EMC8,
CMSS1, ATG101, EIF4B, MRPS2, C1QBP, BUD23, SRPRB, ERCC1, MRPS16, MSX2, RSRC2, KLF5, DSTN, DRAM1, SSBP1, DDIT3, RAB35, NEDD4L, WDR43, BOLA3, ETV5, LETM2, HLA-E, AREG, ALG3,
NAA50, FGF1, FBXO32, PPP1R2B, IL18, PSMD14, PTHLH, ALDH9A1, IRF8, ATRAID, SUCLG1, SPRY2, MIMS1, TXN2, B4GALT2, MRPL32, ANXA1, FN1, SH3RF1, DPM1, PRMT5, TEAD4, COX7B, PLEK2, GET3,
LY6K, NDUFC2-KCTD14, TENT5B, POLR3C, PNRC1, RAET1L, CWC15, TP53RK, CCNB1, SGMS1, LIMA1, NIFK, CLIC4, VEGFA, LRATD2, PLK2, G0S2, MAP3K8, CORO7-PAM16, PDHB, ARF1, PGF, NUPR1, RNF4, ATP5PO,
SF3B6, ERP29, RSRP1, SUPT4H1, MMADHC, ARL4D, SBSN, HOOK2, RBX1, FLNC, PMAIP1, SERTAD2, TMEM33, IL23A, HSPA1B, CAMK2N1, EGR4, HERPUD1, AKAP3, SERPINA1, PSMG1, DDX39A, RELT, RAB10, RTN4,
SQLE, CDV3, PRMT1, CCNH, ASNS, MRPL35, BUD31, UTP4, STK17A, CD55, PSME1, DDX10, ZNF574, FERMT2, NASP, FGF5, SUB1, PCNP, TMEM14C, SND1, PPP1R42, SRGN, PSMD4, CSRP1, SMIM26,
CDK7, PTBP1, PAGE2, RPL26L1, PER1, DUSP5, PSMD11, BAX, S100A11, ITGA3, PLOD1, NUP93, MRPL51, GCH1, SLC25A25, MICA, HINT1, HPCAL1, MSANTD3, UCK2, SAE1, PAICS, SELENOH, HEBP2, SSRP1,
LTAP1, MED21, RPL34, RORA, SLC20A1, CKS1B, UFM1, FUNDC2, MAIP1, PTGES3, IL11, CDK2AP1, ADRB2, RALA, CENPW, FKBP3, EFNA1, MCTS1, PLOD3, MAFG, KLF10, PLEKHO2, GPR176, POLR2C, DCTN5,
MED26, NRG1, TOLLIP, CCNQ, BTG3, MRPL37, SLC25A6, SPCS3, C11orf68, SYPL1, PSMC4, RAB30, EIF4A2, SGK1, CD276, NDUFS4, PREB, NPM3, OLA1, SIKE1, PSMD8, EIF4A1, MAZ, SEC61B, KHDRBS3,
FURIN, ZNF10, GRPEL1, SAA2, SKP1, LYPLA2, DNAJB9, CKS2, SNX22, RBM42, DGUOK, TMED10, EPHA2, MFSD2A, FAM216A, PAWR, UBE2V1, HNRNPC, ERH, EIF5, GRHPR, UAP1, HECA, ZMYM5, USP36,
GART, ETFA, RELB, ESD, SIGMAR1, PSMA6, C5orf46, PLAA, RUVBL2, ATP5IF1, CDC20, DCAF12, MMP10, SDHD, NFU1, S100A13, NKX2-5, HYPK, MPP4, CAMLG, UBE2A, SPCS1, RHOB, SLC25A33, ENSA,
COL6A1, COA6, SPANXA1, MRPS26, BCAR3, FAM162A, ARMCX1, BANF1, BNIP3, NFKBIB, BRIX1, SELENOS, CCN3, THOC7, NDUFB1, ATG12, SOCS3, PELI2, UBE2T, MRPS22, TCP1, UROD, SUGT1, ELOA, ILK,
IL6R, MRPL47, LSM12, POU4F3, INO80C, TATDN1, TMEM59, NEURL3, ILF2, SLC2A4RG, MYO18A, PITHD1, RPL10L, ATG3, VGF, KDELR1, NOP2, KLHL24, BCL2A1, LOC102724428, NOP58, BZW2, ZNF593, NOCT, GABARAPL1,
KLHL15, TAF10, TOX4, SF3B2, CCL20, SPSB1, RPP40, DIPK2A, NFYA, GDNF, FSCN1, ISG15, SYS1, NXF1, ATP5PF, TRAM1, HEY1, ARL5B, SEC11C, BRIP1, NUDT11, COX6C, CREG1, TMEM11, MZT2A,
S100A6, YTHDF1, LRRC37B, PABPC3, HSF1, CERS6, ERO1A, SEPTIN9, URM1, ANKRD1, KCMF1, PPP1R3B, CDC45, SAV1, COPS5, NAMPT, SHMT2, PSMB6, PANX1, YRDC, DUT, NIPAL4, TUBB6, SLC6A6, RND3,
C3orf52, CAPZB, OLIG2, MPC2, CD83, HNRNPA1, RWDD1, MFN2, NGF, WHRN, ITGB1BP1, RYBP, PGM2L1, YBX1, SLAMF9, BCL6, NAB2, HIPK1, MYO19, RFPL4AL1, HSPE1-MOB4, LAMTOR3, FRG1, ZFP36L1, NUDT4,
DDX39B, ZNF644, FOXD1, SLC20A2, RGCC, BDNF, GTF3A, BBC3, STARD4, TENT5A, GPATCH3, VCL, ERRFI1, SLC43A3, PSMG2, FBXO22, EMP1, SMAP1, MRPS35, TMED1, GSTM3, RPLP0, BFAR, BAG2, AGO2,
LSM5, OAZ2, CAPN1, RFPL4A, GSR, RAMAC, SEMA7A, CCNL1, MRPS18C, LSM2, IL32, RAC2, NUP85, ARPC2, DYNC1LI1, PI4K2A, FNIP1, SMOX, DEPP1, LDLR, GOLT1A, NUDT5, GMPPB, RPLP1, TMEM167B,
PLAU, SIAH1, RBMX, CCL4, RPL18A, ZNF460, RIN3, PDS5A, ZNF350, SNAI2, KPNA4, BAK1, SNRPG, UQCRB, METAP1, ARMC10, MRPL3, DUSP10, TAF1D, SDE2, RAB13, RAB7A, ZNF57, PBDC1, NKIRAS1,
C11orf96, BRF2, CT45A5, GNA13, PPP2CB, TBX3, KHDC4, RNF139, SPARC, UNC119, NPPB, PET100, HOXB9, BAD, DMRTA1, LSM11, AIMP1, NSFL1C, ATP1A4, RCL1, TWSG1, ELL2, CHCHD7, SF3A3, EIF3E,
POLR2K, CBLL1, NAA20, ZNF703, CA8, FKBP10, RFK, THRAP3, RPAIN, CXXC1, RBBP8, FZD7, HNRNPK, ABHD5, ZBTB21, POLR1E, MAP2K1, PCDH8, RLF, RNF113A, PCBP2, EXOSC5, NSMF, GNAS, SPANXD,
SF3B4, RALB, LIMK2, DESI2, EIF1AD, AATF, CCN2, ATP5MF-PTCD1, RPS15A, MRPL33, ST3GAL1, OSTC, MRPL58, VPS29, ABHD14B, CALD1, FAM177B, NAV3, RNLS, CT45A1, PSTK, DCLK1, EMP2, DPM2, SSBP4,
MMP9, GTF2F1, MANBAL, EXOSC10, NDUFC1, FGFR4, AFMID, TAX1BP3, LRP6, SRP14, IPO7, NAT8, EDRF1, SPANXA2, CHCHD2, SCAMP2, DMAC1, CD40, DAZAP2, BLOC1S2

Decreased expression (864):
DTYMK, PDXK, P3H1, MVP, NDUFAF8, TRAPPC1, VPS28, CENPM, PDZD2, LAMTOR4, ARHGEF40, GSDMD, MAGED1, DHRS2, MICALL1, COX8A, ZCCHC24, NF2, SDF2L1, NR2F6, TMSB4X, MAP7D1, MRPL30, TRIP6, HNRNPD,
VPS72, ANAPC11, HSPB1, MEA1, OXLD1, GPC1, SSC4D, HDLBP, FAM50A, RABAC1, TLN1, C19orf81, MCM3, NEDD8, FAAP20, SAFB, COL1A1, METRN, A1BG, SYNPO, CCDC167, CBX2, CENPF, GSN, NDUFB10,
TBCD, DGCR8, LAGE3, PGRMC2, AHNAK2, BRAT1, TNRC18, MAGED4B, C1orf198, FDXR, SDR39U1, P3H4, BCAR1, ZSCAN29, CST3, FADD, SNRPA, ECI1, ATOX1, CCT7, XPO1, FOXP1, LARP6, FES, UQCC3,
TIPE1, INTS1, NDUFB7, MXD3, ASL, CNPY4, GAS2L1, MOGS, SYNGR1, ARF5, NDN, UBE2C, SPSB2, ARL2, SUN2, PRPF8, TACC3, SLC22A17, MYL6, CRYAB, PCYT2, AP2S1, PACSIN3, TBCB, MED24,
NT5DC2, SLC12A7, CAPNS1, TEDC2, MAGED2, FASN, MRPS11, DNAJC8, LOXL4, SPACA6, TMEM160, KRT75, FRMD8, RRM2, UQCR11, BMP4, IMPDH1, NAT14, NTHL1, IDH2, LOC112694756, MFAP2, RNF187, JTB, CCS,
PPIE, WNT6, CLU, PLCXD1, RAD9A, NCAPD2, EHBP1L1, PPP1R26, FOXS1, CPA4, MKI67, POLR2L, TRIM56, PPP1R9B, PLCD1, AP5B1, E4F1, PDCD7, ZNF740, CD81, PITPNM1, CAMK1, ROGDI, BLOC1S1, WNT11,
LSM7, NPLOC4, CISD3, AP1M2, ZDHHC12, FBXL15, RNF34, LRRC47, SACK1H, COMMD4, UNC45A, BIRC5, TMEM132A, TIMMDC1, B3GAT3, SUMO2, ABCF3, FAM20C, SLC33A2, CXCL14, POMT1, SPATA33, TMEM9, FOXO6, LAMA5,
SDC3, CCDC102A, PDLIM1, JPH3, GID8, PPM1F, PEF1, FIS1, TFDP1, MIEN1, TTF2, DYSF, NAGLU, TUSC2, FADS2, NAA38, COL16A1, BRICD5, TNNI3, HDGFL2, HSPBP1, RMND5B, CALM2, ST3GAL2, EEF1A2,
RUNX1, RNPEP, GPRIN1, RAB11FIP4, PCSK1N, SPG7, HAGHL, MFAP1, MAPK12, AP2A1, GTPBP3, SELENOO, ERG28, FANCA, TSTD1, NAP1L4, SCRN2, LRRN1, ANKRD9, KLC4, PPP1CA, ERBB2, SRMS, RBP1, RTL8C,
SREBF1, APLP1, SNX17, NES, MUC1, TMEM205, RANGAP1, ANXA6, POLA2, HSD17B4, ACOD1, NONO, AP2M1, DYNLRB1, INTS5, CLPTM1L, DPEP3, ZNF791, CCM2, GSTM4, YDJC, GET4, NDUFA11, EXOC3, MAB21L4,
CYBC1, SLC6A4, IMPA2, HSD17B10, CCDC24, PRPF31, MAP1S, LRPAP1, RASA4B, RECQL5, GIGYF1, IRF3, USP22, SERPINB6, PPP1R13L, TMEM238, PAF1, SNRPN, MED25, USP5, TCEA2, ABLIM1, IRGQ, RPL37A, PIF1,
FAM168B, CANT1, THOC6, SIVA1, PNKP, DGCR6L, ZNF579, MEPCE, AURKB, SHISA5, JPT1, EVL, UACA, SDHAF2, KEAP1, PINK1, NDUFS7, SAC3D1, IGFBP5, SLC66A2, ORAI2, CYREN, PWWP3A, LRP10, FXYD6-FXYD2,
C22orf39, NOTCH3, PIKFYVE, DAG1, CACFD1, UCP2, RIPOR1, NDUFS2, UBA1, GAMT, METRNL, SPTAN1, ZFYVE26, HOXC11, CAVIN1, TRIM47, SSNA1, SLC38A10, TMEM37, COL18A1, CRIP2, TRMU, MSRB1, NT5C, GIT1,
EHD2, LZTS2, TAF7, AURKA, FHOD1, TNRC6B, ANKRD52, MTG1, VGLL4, TSEN54, ALDH16A1, PARK7, DNAJB2, NLRX1, IRS1, MTLN, PHPT1, LUZP1, PRAF2, SMAD3, OBSL1, PSMC3, SMARCA4, TMUB2, TNS3,
NCAPH2, C1orf122, FLYWCH1, PCBD1, LRRC14, SHCBP1, REXO2, HUWE1, POLR2J, CCHCR1, SCRIB, PIGW, TLNRD1, CCND1, WBP1L, ATAD5, MXD4, CLTA, VAC14, SCD, MICOS10, ZNHIT1, CSTF2T, ADAR, TPM1,
ARFRP1, TNNT1, TAF15, PMM1, LMBR1, NELFE, PARP2, CTSH, PRKD2, GRIPAP1, PTOV1, STAT2, SPTB, RPS28, RASSF7, CARHSP1, RHBDD3, NIT1, ACYP2, HRAS, LPCAT1, RUVBL1, SPPL2A, GRN, ZBTB45,
PAFAH1B3, DOK1, DDX41, NME3, WDR82, DNPH1, EXOSC6, MRPL14, SCX, KCTD2, CUEDC1, SUGP2, TMEM179B, LRRC57, ZBTB42, YWHAH, ESYT1, GNA12, NUP62, ASAH1, MRGBP, ASXL1, PRMT2, ERI3, MDK,
CHMP6, ZSCAN2, FAM110A, PLXNB2, MELK, DYNC1H1, PPP1R16A, RRP36, MKS1, BUB1B, TIMM17B, ARHGEF39, IFI27L2, MECR, GALK1, OLFML3, DNAJC11, MCM6, PLEKHG3, ASPHD2, ZNF316, MVD, LMNB2, DOCK6, PNMA6A,
HIF1AN, TOP2A, NADK2, EDN2, MN1, PTK7, DIPK1B, QPRT, RAPGEF1, SUOX, SUV39H1, MOV10, SNUPN, TSPAN31, GCC1, TMEM177, TRMT2A, ROMO1, AFG3L2, PLEC, FIBCD1, TEDC1, ANAPC5, DDX54, C12orf57,
FAM193B, NREP, RAP2B, SATB2, AAK1, DSN1, ANAPC15, KIF18B, TANK, UBTF, ADD1, NIPSNAP1, WNT5B, SAFB2, AP1S1, REPIN1, TUBB4B, P4HA2, ZNF260, ASB6, KRT10, MICOS13, LACTB, TUSC1, LHPP,
SERPINH1, DPYSL3, RNASE12, PYM1, F2R, GLIPR2, KDM1A, GMCL1, SLC39A13, GGA3, SDSL, CCDC9B, P3H3, UBN1, FLNA, RPS14, FEN1, PCED1A, TCEAL2, PDE4A, UROS, ZFPL1, MAPKAPK2, FJX1, SLC25A1,
GAS6, DUS2, ATG4B, CCNL2, PAFAH1B2, LGALS1, JPT2, URGCP, TUBG1, KLC1, UBE2Z, ING4, POLE, PIH1D1, CKAP4, RPUSD2, CIRBP, RBM6, NAT9, RBFA, TRIOBP, THAP7, YLPM1, VPS16, CALB2,
C1QTNF12, PRRC2B, HACL2, BMS1, RARRES2, PKMYT1, RGS12, RING1, PNPLA6, SOX12, MBOAT7, ELMO3, RAB15, KIF7, ARFIP2, CHD3, SMIM12, MMP14, FAM120B, VRK3, WDR18, STK25, IQCC, STMP1, PRR11,
P4HTM, WDR46, TRIM27, PSRC1, ZCCHC3, DBNL, METTL26, STK11, TAFA5, RNF26, SPC24, APBB1, RRP1B, RNASEH2C, MIMS2, CNPY3, MARCKSL1, WFS1, GLS2, TNIP2, RTL10, CTDSPL, KCNJ3, DNAJC5, CROCC,
MANEAL, NDUFV1, RECQL4, ANAPC16, NSMCE1, PTCD1, LAMP1, TELO2, EIF2AK2, RNASEH1, BIN3, RTF2, HNRNPA3, STX10, FIBP, APOBEC3B, EIF4EBP2, SALL2, BIRC7, PDK2, PJA1, GNPTAB, SCAMP3, RBM5, RNF216,
NCKIPSD, CKAP5, MAP3K4, GNB1L, TBC1D2, NFIB, DUSP28, HNRNPA2B1, DMAP1, PPP6R2, CSK, ABHD15, ELAVL1, SCO2, ZDHHC24, SYNGAP1, KDM4B, CLDN15, MED6, ESPL1, ARID1A, GPAT4, NSUN5, PLEKHG2, HR,
ALDH3B1, CHRD, BLOC1S6, NUDT19, RXRB, N4BP1, AKR7A2, ARVCF, TGFB1I1, PPAN-P2RY11, NXN, TBC1D16, SNX8, TPGS1, HMX2, GPR162, UBL4A, PPFIA1, HAX1, CSE1L, UNC13D, SLC35E2B, OGFR, TACO1, LFNG,
LTBP4, RMI2, CAPN10, RRP7A, MTFP1, RIMS3, CDCA3, UBE2J2, DCAF11, MESD, ABTB1, STARD10, PDGFC, ZNF749, LMNA, BABAM1, KIF20A, MYH10, NUDT16L1, MAGEF1, ARL4C, SLC26A6, SIX5, SGSM3, TRO,
FTSJ3, HMGCL, VAMP3, CHMP4B, RPAP1, SS18, FZD9, ALKBH4, PI4KA, MMACHC, CDKN2C, TEF, LOXL1, INAFM1, PSPH, NBEAL2, TMEM214, MRPS7, EZHIP, CSDC2, NAPRT, C1orf53, HAUS8, ACCS, HERC6,
PHF23, SMARCD2, RASSF4, SAP130, MAST3, DHRS4, ACAP1, ADCK5, PSMB5, MIA3, BABAM2, KIAA0232, VPS51, DNASE1L2, CHD6, WDR13, CHD4, SSH1, NCAM1, KCTD20, AGTRAP, TMEM250, GOLGA3, PLAC9, MICU1,
SERPING1, PMEPA1, PIGBOS1, THEM6, TRPC4AP, POLD4, JKAMP, RUFY1, RETREG2, MRPS34, ZKSCAN1, PXMP4, CDAN1, ITGAE, UBXN1, SKA1, AP4M1, HRCT1, VPS18, POLRMT, PRPF6, ZNF558, SMCO4, B4GALNT4, CHST12,
WRAP73, TMEM53, CCAR2, CKB, RRBP1, CLDN4, RBM10, BRCA1, TP53I11, CCND3, MED10, CDC16, SYTL1, RAB26, RAB8A, SACK1D, TWF2, XRCC1, CLIC3, MRM2, CDK5RAP3, SLC29A4, TNNT2, YPEL1, TSPAN17,
CLSTN3, SMARCB1, VPS33B, SYT12, KHK, EIF4EBP1, TMED4, ZXDB, OPLAH, VOPP1, SNPH, CUL9, GLI2, PELP1, FKBP1A, STMN1, VPS39, PPP2R1A, UBOX5, TTYH3, JOSD2, FAM114A1, FAM174C, DEPDC5, MYO9B,
PURB, CBX5, SEMA3B, RBM48, SULT1A3, LSM4, MMP24, SENP1, ZFP41, TANC2, MAGEA8, PHLDB1, ACAP3, DCTN2, MED16, MTFR2, KCNIP3, COG8, YJEFN3, ALDH1B1, ALOX5, HSD11B1L, IGF1R, COL4A2, SIL1,
DDX11, ABHD16A, TBCCD1, DEXI, LAPTM4B, IFT22, MAGI1, EMID1, LDLRAP1, VPS37C, NADSYN1, CCDC85C, ASMTL, IKBKG

Set: AA-11-RO46_10uM
Dose=10uM, Fascaplysin, DNA-Intercalating Drugs;CDC25B Inhibitors;CDK4/Cyclin D1 Inhibitors;CDK6 Inhibitors targeting CCND1, CDK4, CDK6 (Novartis, 73293)
Link: https://pubchem.ncbi.nlm.nih.gov/compound/73293
